Gene list: Miconazole-920 mg/kg in Corn Oil-Rat-Liver-5d
Species: Rattus norvegicus
Database: Enrichr library DrugMatrix
Set type: genes differentially expressed in rat or human cells and tissues after a compound
Resource: https://ntp.niehs.nih.gov/drugmatrix/

Up-regulated or higher (298):
Abcb6 Abcc3 Acaa2 Acadl Acta2 Adora3 Afg3l2 Akr1a1 Akr7a3 Alas1 Alb Anxa5 Ap2m1 Apoa1 Apoe Arf4 Asic3 Atp5f1a Atp6ap2 Atp6v1a Atp6v1f Banf1 Bcap31 Btf3 Bzw1
C17h6orf62-ps1 C1qbp C2 Calm2 Capn15 Cavin3 Ccdc47 Ccl2 Ccng1 Cct2 Cd14 Cd276 Cd63 Cd74 Cdh1 Cdv3l1 Cfl1 Chchd3 Chordc1 Churc1 Cidea Clta Cltc Clu Cnp
Col4a1 Comtd1 Copa Copb2 Cox7a2l Cr1l Cstb Ctsd Ctsl Cxcl9 Cycs Cyp3a18 Cyp3a23-3a1 Dapk1 Ddx24 Dnaja2 Dnajc15 Dnpep Dstn Dusp2 Dynll2 Eef1b2 Eef1g Eif2s1 Eif3g
Eif3h Eif4a1 Emc10 Enc1 Epcam Ephx1 Esd Etf1 Fabp2 Fam98a Fbl Fkbp11 Fkbp1a Flna Fth1 Gadd45a Ghdc Glod5 Gpnmb Gpx2 Gsta2 Gstm1 Gstp1 Hikeshi Hmga2
Hmgn1 Hmgn3 Hmox1 Hnrnpf Hnrnpk Hprt1 Hspa5 Hspa8 Hspb8 Hspe1 Ibsp Ifrd1 Immt Ipo7 Itpa Katnbl1 Kcna2 Kdelr2 Krcc1 Lamp1 Lamtor2 Lcn2 Lgals3 Lsr Lyz2
Manba Manf Map2k1 Mat2b Mfge8 Mgat3 Mgmt Mrpl17 Mrps12 Mrps30 Mrps5 Mrps7 Myadm Myh9 Nap1l1 Ndufa5 Ndufb7 Nedd8 Nipsnap3a Nit1 Nlgn2 Nme2 Nol3 Npm1 Nptxr
Nsa2 Orm1 Osbpl9 P4hb Pabir1 Pacc1 Paics Pcbp1 Pdlim1 Perp Pfdn2 Pfdn5 Pgam1 Pgap6 Pgrmc1 Pitrm1 Plbd2 Plin3 Pold4 Popdc2 Ppp2ca Ppp2cb Prdx1 Prps1 Psma1
Psma2 Psma4 Psma5 Psma6 Psmb2 Psmb3 Psmb4 Psmb7 Psmb9 Psmc1 Psmc2 Psmc4 Psmc5 Psmd13 Psmd2 Psmd4 Psmd6 Psme1 Psme2 Pts Rab11a Rab5if Rack1 Rad23b Rai14
Ran Rbbp7 Rbis Rbm3 Rbm8a Rbpms2 Rexo2 RGD1561181 RGD1563521 Rnaset2 Rpl10 Rpl10a Rpl13a Rpl21 Rpl23 Rpl29 Rpl32 Rpl35a Rpl39 Rpl6 Rps10 Rps11 Rps15 Rps17 Rps19
Rps20 Rps3a Rps5 Rps6 Rps7-ps20 Rps8 Rpsa Rrp7a Rsl1d1 S100a10 S100a4 Sars1 Sdcbp Sec11a Sec22b Selenof Serpina10 Shmt2 Slc22a18 Slc39a4 Slc3a2 Smad5 Snrnp27 Snrpel1 Sod1
Sod2 Spon2 Sptbn1 Srek1ip1 Ssr2 Stmn1 Sub1 Sumf2 Tacr1 Tagln2 Tbca Tbce Tceal8 Tceal9 Tcp1 Tes Tgif1 Tgoln2 Tln2 Tm4sf4 Tm9sf2 Tmed2 Tmed9 Tmem134 Tmem50a
Tnfrsf12a Tprg1l Tpt1 Tubb4b Tusc3 Txn1 Tyrobp Uap1l1 Ube2b UGT1A6 Uqcrh Use1 Usp14 Usp5 Vdac2 Vdac3 Vim Vmp1 Vps29 Vps51 Wdr1 Ywhah Zwint

Down-regulated or lower (302):
Aadac, Aadat, Abat, Abcb11, Abcc6, Abhd14b, Abi1, Acaa1b, Acadm, Acads, Acadvl, Acly, Acox1, Acox2, Acsl1, Acss2, Acy1, Adh1c, Adhfe1, Adi1, Adtrp, Ahcy, Akr1d1, Alad, Alas2,
Aldh3a2, Amacr, Amfr, Ang, Apcs, Apoa2, Apoa5, Apoc1, Asgr1, Asgr2, Aspg, Atp5mc1, Atp5mc3, Atp5po, Avpr1a, Azgp1, Baat, Bckdhb, C13h1orf115, C1qa, C1qb, C1qc, C3, C4bpa, C4bpb,
C9, Ca3, Ca5a, Canx, Carhsp1, Cbs, Cd302, Cdc50a, Cdo1, Ces1c, Ces1e, Cfi, Cideb, Clpx, Cmbl, Comt, Copz1, Cox7b, Cp, Cpb2, Cpn1, Cpq, Csad, Csrp1, Ctdsp1,
Cth, Ctsc, Cxcl12, Cxxc5, Cyp1a2, Cyp2a2, Cyp2c11, Cyp2c22, Cyp2c6, Cyp2e1, Cyp4f6, Cyp7a1, Dcxr, Ddc, Depp1, Dgat2, Dhtkd1, Dio1, Dmgdh, Dnase1l3, Dpyd, Dpys, Ebp, Echdc2, Echs1,
Eci3, Ehhadh, Ei24, Eif5, Emc3, Ephx2, Etfb, Ethe1, F10, Fabp1, Fabp7, Fads1, Fads2, Fah, Fahd2a, Fasn, Fbp1, Fbxo9, Fcgrt, Fcna, Fetub, Fgb, Fmc1, Fmo5, Ftcd,
Furin, G0s2, G6pc1, Gamt, Gbe1, Gc, Gchfr, Gck, Gckr, Gjb1, Gk, Gls2, Glul, Glyatl2, Gne, Gnmt, Grhpr, Gsta3, Gstt3, Gucy1b2, H1f0, Haao, Hacd2, Hacl1, Hadh,
Hal, Hao2, Hoga1, Hp, Hpn, Hrg, Hsd17b2, Hsd17b6, HSD3B, Iah1, Icam1, Insig2, Isca2, Itih3, Itih4, Ivd, Khk, Klkb1, Kynu, Lcat, Ldha, Ldhal1, Lhpp, Lipc, LOC120101643,
Lrp1, Macrod1, Maob, Map2k5, Masp2, Mat1a, Mbl1, Mcee, Mgat4b, Mgst1, Mpc1, Mpst, Mrpl15, Mrpl16, Msrb1, Mtarc1, Mtarc2, Mtch2, Naxd, Ndufb8, Ndufs7, Nipsnap1, Nit2, Nme3, Notch2,
Nr1h3, Nr1h4, Nrep, Nsdhl, Nt5e, Nudt4, Oaf, Otc, Pah, Papss2, Pbld1, Pccb, Pck1, Pdia5, Pecr, Pemt, Pgrmc2, Phb2, Pigr, Pklr, Plg, Plpp3, Pmvk, Pon1, Ppp1r3c,
Prdx4, Prg2, Proc, Prodh1, Prodh2, Prph, Pxmp2, Pyroxd2, Rab29, Rarres2, Rbp1, Rcbtb2, Rcl1, Retsat, RGD1565157, RGD1565889, Rida, Rnase4, Rnls, Rpl12, S100a9, Sar1b, Sc5d, Scp2, Sdc2,
Sdf2l1, Sdhb, Sdhd, Selenop, Serp1, Serpina11, Serpina3c, Serpina3m, Serpina3n, Serpind1, Serping1, Sigmar1, Slc10a1, Slc19a2, Slc22a7, Slc25a25, Slc27a2, Slc37a4, Slc38a3, Slc66a2, Slc6a13, Slco2b1, Snrnp25, Spp2, Srd5a1,
St3gal6, Stac3, Stat2, Stmp1, Sult1a1, SULT1C1, Sult1e1, Sult2a1, Timm10, Tmed7, Tmem176a, Tmem205, Tmem256, Tmem53, Trap1, Tsc22d1, Tsku, Tst, Txndc15, Ugp2, Ugt2b15, Upb1, Urah, Vegfa, Vkorc1,
Vtn, Wbp1l
